# Cilostazol-1500 mg/kg in CMC-Rat-Heart-5d

Organism: Rattus norvegicus
Source: Enrichr library DrugMatrix
Set type: genes differentially expressed in rat or human cells and tissues after a compound
Resource: https://ntp.niehs.nih.gov/drugmatrix/

Up-regulated or higher (324):
Abcb6, Abcc1, Acads, Acadvl, Ackr3, Acsl1, Adora3, Adra1b, Aifm1, Akr1a1, Akt2, Alas1, Ankrd9, Anxa1, Anxa5, Ap2m1, Apoo, Aqp7, Arl1, Armc8, Armcx3, Asic3, Atg16l1, Atp1b3, Atp5f1a,
Atp5f1d, Atp5mc1, Atp5mc2, Atp5mf, Atp5pb, Atp5po, Atp6v1f, Bckdhb, Bhlhe41, Bnip1, Bnip2, Bola1, Bri3, Bsg, C17h6orf62-ps1, C18h18orf32, C1h11orf58, C1h19orf81, Calm2, Camk1, Casq2, Cavin3, Ccdc12, Ccdc80, Ccnd2,
Cd1d1, Cd36, Cd63, Cd74, Cdh13, Cfl1, Chchd3, Chrac1, Cisd3, Clic2, Clic5, Clu, Coa5, Cog2, Copb2, Copz1, Coq10a, Coq3, Coq7, Cox17, Cox18, Cox5a, Cox6a2, Cox8b, Cpt2,
Crat, Cryab, Csde1, Cxcl11, Cyb5b, Cycs, Cyp11a1, Dars1, Ddit4l, Ddx1, Decr1, Dek, Dlat, Dmac1, Dync1li2, Dyrk2, Echs1, Eci3, Egln3, Ehd2, Ehd4, Eif2s1, Eif2s2, Eif3g, Eif5,
Fbxw11, Fbxw5, Fh, Fkbp1a, Fmc1, Folr1, Foxa3, Furin, Gatad2b, Gclm, Gdi2, Glod5, Gnb1, Gypc, H1f0, Hacd1, Hadhb, Hccs, Hikeshi, Hltf, Hmga2, Hopx, Hsd17b12, Hspa5, Idh3g,
Inha, Inhbe, Irf1, Irf7, Isca1, Itga7, Itm2c, Ivd, Jtb, Kat2b, Kdelr1, Kdelr2, Klc1, Lamtor1, Ldha, Lgals3bp, Lix1l, Lnx1, LOC100125365, LOC100910973, Lrpprc, Ltap1, Lzts2, Macrod1, Map2k1,
Map2k5, Map4k2, Mdh2, Me3, Med1, Mfn1, Mif, Mmp14, Mmp15, Mrfap1, Mrpl18, Mrps18b, Mybpc3, Myh9, Naxe, Ndrg4, Ndufa10l1, Ndufaf8, Ndufb10, Ndufb7, Ndufb8, Ndufs2, Ndufs7, Ndufv2, Nedd4,
Nek7, Ngdn, Nit1, Nlgn2, Npm1, Nr1d2, Nrep, Nsa2, Nudt4, Obscn, Odc1, Pcca, Pccb, Pcsk6, Pdk1, Pdp1, Pecr, Penk, Pgam1, Pgk1, Phldb1, Pitpnb, Pkp2, Pla2g5, Plcg1,
Plec, Plpp3, Plpp7, Pmpca, Pola2, Popdc2, Ppif, Ppm1f, Ppp1cb, Ppp1cc, Ppp2r1b, Prdx1, Prdx2, Prph, Prpsap2, Psma1, Psma2, Psma5, Psmb10, Psmb3, Psmb9, Psmc4, Psmd11, Psmd2, Psme1,
Psme2, Puf60, Pxylp1, Rab11a, Raly, Rangrf, Rarres2, Rbm10, Rbpms, RGD1561181, Rgs5, Rnaset2, Rnf2, Rpl10, Rpl10a, Rpl12, Rpl32, Rpl39, Rps10, Rps11, Rps15, Rps17, Rps3a, Rps6, Rrad,
RT1-Da, S100a4, Sae1, Samm50, Scp2, Sdhd, Selenow, Septin2, Sgcb, Slc16a1, Slc25a20, Slc25a3, Slc25a4, Slc38a2, Slc4a3, Slc6a8, Smad5, Smim7, Snx2, Sod2, Spink8, Spop, Srgn, Srsf5, Stat2,
Stau1, Stx4, Suclg1, Swi5, Sycn, Tacr1, Tagln2, Tfrc, Tgm2, Timm17a, Tle5, Tmed2, Tmem126a, Tmem223, Tmem38a, Tmem41a, Tmem50a, Tmem50b, Tmem82, Tnfsf12, Tnni3, Tpm4, Tpt1, Trak1, Trak2,
Trim28, Trim35, Trim63, Tsc22d4, Tsen15, Tst, Tuba1b, Tubb4b, Tubb5, Ubqln4, Ucp2, Unc119, Uqcc2, Use1, Uso1, Usp14, Usp18, Vegfb, Vim, Vps29, Wbp2, Wdr83os, Ywhag, Ywhah

Down-regulated or lower (276):
Tnfrsf12a, Lmcd1, Acta2, Kmt2b, Tcf4, Zfp330, Atp5mc3, Rd3l, Mvk, Jun, Pln, Pfdn5, Cul3, Osbpl9, Tmem11, Ubl3, Atp5f1c, Hibadh, Man1c1, Napa, Wsb2, Mlip, Hcfc1r1, Tjp1, Usp5,
Pkdcc, Ugp2, Mpnd, Amfr, Ltbp4, Bag3, Brd2, Cox14, Btbd1, Sparcl1, Pdk2, Dnpep, Rgs2, Ccl5, Emc6, Psme4, Tyrobp, Actn2, Arl2bp, Ccn2, Rock2, Mfn2, Tpm1, Dcn, Mavs,
Acta1, Dot1l, Ibsp, Hectd1, Egln1, Csrp3, Adprhl1, Cox10, Bzw2, Mrpl15, Ube2b, Sdcbp, Cops9, Tppp3, Uba2, Sln, Myadm, Sub1, Fundc1, Btf3, Kiaa1191, Psmd4, Txn1, Myh11, Lsm14a,
Selenop, Ankrd13c, Slc48a1, Tpm2, Tarbp2, Glul, Tmem147, Ndufb11, Sparc, Pnpla2, Scn7a, Kgd4, Larp4b, Nme2, Esd, Pan3, G0s2, Dcxr, Gpc1, Lmod2, Pyroxd2, Pdk4, Sorbs1, Lamp1, Klf4,
Rps8, Rps19, Stx17, Acaa2, Etfb, Gsta2, Ppp1r3c, Hk1, Pklr, Ppargc1a, Adamts1, Trim72, Sert1, Ptpn11, Mrpl53, Eef1b2, Cebpd, Btg2, Fth1, Tcp11l2, Cox7b, Gtf2h5, Ywhae, Rpl6, Cs,
Tob2, Pfdn1, Sdhb, Ivns1abp, Wdr13, Kank1, Dab2ip, Rere, Gja1, Habp4, Mxd4, Abhd14b, Ca14, Scn4a, Mtus1, Zbtb7a, Cdv3l1, Ckm, Cisd1, Snx3, Mrpl45, Ddi2, Agrn, Hspa8, Gpx3,
Cavin1, Ppp2ca, Pcbp1, Ndufa3, Mfge8, Acadm, Rnf7, Pde6d, Rxrg, Psmb7, Pcmtd2, Hprt1, Mpc1, Cpt1b, Afg3l2, Ppp1r14c, Ccng1, Dhrs11, Hrc, Cavin2, Tmed7, Snx5, Khk, Phlda1, Eln,
Zfp36l1, Pdlim3, Ldaf1, Nptxr, Efr3a, Pxmp4, Mypn, Pdgfa, Dusp7, Cdc50a, Hrg, Cxxc5, Nomo1, Rpp14, Lamtor3, Timp4, Rpl23, Immt, Slc25a30, LOC494529, Cidea, Tspan3, Hspb6, Laptm4b, Otud4,
Per1, Abra, Zfp36, Lage3, Nfib, Wbp1l, Son, Aoc3, S100a13, Nexn, Atf3, Eif4a1, Banf1, Tns1, Bckdk, Tagln, Pacc1, Fam111a, Mrps7, Aldh6a1, Golga7, Enc1, Ifrd1, Baiap2, Trex1,
Ccni, Nedd8, Txnip, Hsbp1, Tsen34, Atp2b1, Plaa, Hip1, Arf4, Tprg1l, Ndufb5, Rbis, Acadl, Sec11c, Tmed9, Atp1b1, Hand1, Prkar1a, Fgl2, Sh3bgr, Clpx, Xirp1, Sf3b2, Chst10, Sypl1,
Med25, Nop10, Bmal1, Tmem204, Depp1, Actr10, LOC690109, Mrpl28, Ldhal1, Fos, Psma6, Tln1, Churc1, Gadd45gip1, Ybx1, Ndufs6, Cdkn1a, Sirt5, Fhl2, Alkbh3, Palm2akap2, Mgat3, LOC685548, Nnt, Hnrnpm,
Gask1b
